# MGS214 C2c12 myoblast p68p72 knockdown v control GSE5305

Organism: Homo sapiens
Source: Enrichr library SysMyo Muscle Gene Sets
Set type: genes differentially expressed in disease samples or models against controls
Resource: http://sys-myo.rhcloud.com/

Down-regulated or lower (300):
2010204K13RIK, 2310061I04RIK, 2700094K13RIK, 2810004N23RIK, A430005L14RIK, AAR2, ABCB6, ACKR3, ACTA1, ADGRE5, AGAP1, AHR, AIF1L, AKR1B8, ALAD, ANGPTL4, ANXA8, APOBEC2, AQP1, ARHGDIG, ARL4C, ASF1B, ASNS, ATAD3A, AURKA,
AVPI1, BAIAP2L1, BCAT1, BCL7C, BLNK, C330006A16RIK, CAD, CAPG, CAVIN4, CBLN1, CCDC22, CCDC86, CCNB1, CCNF, CCT3, CDC25B, CDCA5, CDH15, CHAC1, CHKA, CHRNB1, CHTF18, CIAPIN1, CLUH, CNDP2,
COIL, COL18A1, COQ4, CORO1C, COX6A2, CPSF1, CTNNBL1, CTSW, CYC1, DBNDD2, DCTPP1, DDX39A, DDX5, DDX54, DDX56, DGKZ, DNPH1, DUSP9, E130012A19RIK, EBP, ECT2, EEF1D, EGLN3, EHD1, EIF2B5,
EIF3B, EIF4A3, EIF6, ENO3, ENOPH1, EPS8, ERCC1, ERCC6L, ERRFI1, ETHE1, ETS2, ETV4, EXOSC5, EZR, FASTKD4, FEN1, FKBP4, FNTB, FXN, GAR1, GARS1, GATM, GCAT, GDNF, GJB3,
GM15210, GNB1L, GRK6, GRTP1, GRWD1, GSTO1, GTF2H4, GTF3A, GZME, H2AX, HMGA2, HPCAL1, HTRA1, IARS1, IFITM1, IGFBP2, IGFBP6, INCENP, INTS3, ITGA6, JAG2, JUP, KCNN4, KIF22, KLF5,
KLHDC4, KLHDC8A, KRT13, KRT14, LAMA5, LAMB3, LIG1, LRWD1, LSM2, LSP1, MACROH2A1, MAN2A1, MAPK12, MCM3, MCM5, MCM6, MCPT8, MCRIP2, MECR, MED8, MEDAG, METRN, MGLL, MMD, MRM3,
MRPL12, MRPL20, MRPL28, MRPL38, MRPS11, MRPS26, MSLN, MTFP1, MTHFD1, MTHFD2, MYBBP1A, MYL11, MYOM2, NAA10, NADK, NCOA5, NDUFB8, NEDD9, NGEF, NHERF1, NHP2, NOC2L, NOC4L, NOP2, NOP9,
NPM3-PS1, NPTX1, NTMT1, NUCLEOLIN, NUDT1, NUP62, NUTF2, ODC1, PA2G4, PALD1, PDGFA, PDK4, PDLIM1, PFDN6, PHB1, PHB2, PHF5A, PHGDH, PHLDA1, PHLDA3, PIN1, PITX3, PKIG, PLAUR, PLK1,
POLD1, POLD2, POLE, POLR2F, POLRMT, PPAN, PPIE, PPP1R11, PPRC1, PRKG2, PRMT5, PRMT7, PRODH, PRPF19, PRPF6, PRPSAP1, PSAT1, PSMA7, PSMB6, PSMD13, PSPH, PTGIS, PWP2, PYCR2, RASSF7,
RBM10, RBM14, RBM19, RBM38, RBPMS2, RCC1, RCC1L, RCC2, REEP6, RHOBTB2, RIN1, RPL13A, RPL14, RRP12, RRP7A, RUVBL2, SAMM50, SCARB1, SCRIB, SCX, SDC4, SEMA7A, SFT2D2, SGF29, SH3BP2,
SHMT2, SMC2, SNORD14E, SNRNP25, SNRNP40, SORCS2, SOX11, SPINT1, SPR, STK17B, STRA13, SYS1, SYT12, TARS2, TBL3, TCOF1, TEAD2, THOP1, TIMM50, TIMP1, TINF2, TJP2, TNC, TNNC2, TNNI1,
TNNI2, TNNT2, TOP2A, TOR2A, TPX2, TRAP1, TRIB3, TRIM28, TRIM47, TRIM54, TUBA4A, TUBB3, TUBG1, UBE2D1, UNC45A, UPF3B, UPP1, USP39, UTP20, VARS1, WDR74, WNT10A, WRAP73, XPO1, YARS1

Study: GSE5305
